LJP005 HS578T 24H-NVP-AUY922-3.33
Homo sapiens, Enrichr library LINCS L1000 Chem Pert

Set type: genes differentially expressed after treatment with a drug or compound
Resource: https://clue.io/

Up-regulated or higher (115):
ABCC4, AGR2, APOD, AURKA, BAG3, BBX, BID, BNIP3L, C4BPA, CALCA, CAPN6, CCL20, CCNB2, CCND2, CD9, CDK19, CES1, CFH, CHEK2, CHL1, CKS2, CLU, COL21A1, COL4A5, CRYZ,
CSF2RB, CXCL13, CXCL5, CYBA, CYFIP2, DCP2, DNAJB1, DNAJC6, EGFL6, ENPP2, FAM171A1, FLRT3, FXR1, GAD1, GAS1, GLCE, GPM6B, GZMB, HMG20B, HMGB3, HSBP1, HSD17B11, HSPA1A, HSPA8, HSPD1,
HSPE1, HSPH1, IDH2, IGF2BP3, IGFBP4, IGFBP5, IL1R2, IRF4, ITM2A, JMJD6, LDHB, MAOB, MT1F, NDRG1, NEFH, NME4, NQO1, NUSAP1, NYNRIN, OLFM1, P4HA2, PCBD1, PDE4D, PIK3R3, PIR,
PNMA8A, PRAME, PTGDS, QPRT, RELN, RFX5, RGS2, RPL28, SELENBP1, SELENOP, SERPINA3, SFRP1, SLC24A3, SLC2A3, SNAP25, SPP1, SPR, STC1, STIMATE, STMN2, STOM, SYT1, TAC1, TFPI, TGFBR3,
THSD7A, TOP2A, TRAPPC2, TRPS1, TSPAN13, TUSC3, TXNIP, UBE2C, UCHL1, UCP2, UGCG, VPS28, WFS1, YKT6, YPEL5

Down-regulated or lower (91):
ABCA1, ADM, ALDH1A3, AREG, ARL4C, ASPH, ATF3, ATP1B1, AXL, C2CD5, CA2, CALML5, CARD10, CCND1, CCNE2, CD36, CDC45, COMP, CST6, DUSP6, EMP1, EPHA2, F2RL1, F3, FAP,
FOSL1, GAL, GLIPR1, GREM1, HBEGF, HDAC9, HES1, HLA-DQA1, ID1, IER2, IER3, IFI16, INHBA, ITGBL1, JCHAIN, KCNN4, KLF4, KLF6, KRT17, KRT23, LMNA, LOX, LYPLA1, MAFF, MCM2,
MCM4, MFAP2, MMP19, MYC, MYO10, OSBPL10, PAWR, PHLDA1, PHLDA2, PLAUR, PMEPA1, PNP, PODXL, PPP2R3C, PRKCI, PRSS21, RFTN1, RGCC, RRS1, S100A2, SERPINB5, SERPINE1, SERPINE2, SHMT2, SLC20A1,
SNAI2, SOX9, SPHK1, SPRY4, STX1A, TGFB1, THBD, THBS1, TIPARP, TNFRSF12A, TSC22D2, UNG, UPP1, VEGFA, WARS1, YME1L1
